Organism: Homo sapiens
Source: Harmonizome dataset CM4AI KOLF21J CRISPRi Gene Perturbation Atlas
Set type: gene perturbation
Association: gene-gene perturbation associations by differential expression of gene A following perturbation of gene B
Measurement: gene expression by RNA-seq

Increased expression (225):
GBP3, SOX18, FAM177B, TMPRSS6, NR1I2, CNTFR, BPIFB1, BMP8B, THEMIS, COMP, CD300A, CXCL16, GLRB, LRG1, LEP, PTGS1, LDLRAD2, THTPA, HES2, BTK, DCAF4L1, LGALS9, C9orf152, DUXB, SERPINA12,
CD14, CSTL1, GJB1, CLEC19A, CRISP1, GRXCR2, SLC4A9, PRICKLE4, HES3, RAX, XCL1, WNT8A, LBX2, IL2RB, ATOH8, VSX1, TSHZ1, C2orf78, GSTT2, S100A1, RGPD4, SPP2, OPRL1, PECAM1, LYNX1,
TCAF2, SLC39A4, RFPL3, CYP4F12, PPP2R3C, GIMAP8, ADAMTSL4-AS2, ALX4, PNLIPRP3, KRT86, SPRR2E, TAF9B, TSPAN1, IMPG1, GATA3, IL1R1, AANAT, SMIM32, ZNF593OS, H3C3, LY6L, TAFA3, RTL9, GASK1B, SMIM38,
DEFB108B, MEGF11, IL1R2, MYOC, LSP1, HHEX, PCOLCE, WEE2, PLVAP, GJA4, WNT11, CYP11B2, FGF21, FGF23, OR2A5, REG4, OR2L8, OR6K6, MYH13, MSX2, SLC22A25, CBLN3, VIT, CCDC17, GDA,
VWA5B2, COX6A2, LRRK2, KLK11, EGR3, GAGE10, EGR2, GFI1B, EHF, PCDHGB4, EPGN, NGB, CHRNA1, PAG1, PLA2G4D, SCGB1A1, CTXN2, FGR, LTF, S100A14, PCDHGA4, FOXE3, GABRR2, PSKH2, SLC29A3,
NUPR1, AGXT2, APOC4, APOC3, FBP2, EVPLL, ERICH6B, P2RY13, THBD, CLRN2, CRYBB3, PRSS54, TMIGD2, SYT5, MSANTD1, MMP13, GALNT5, C1orf105, NLRP6, SPINT4, CLEC2B, DCST2, BTBD16, ROS1, KCNA1,
ESPNL, CYP4A22, EVI2A, ABCA4, TGM5, PRSS51, FUT3, PRRX1, C9orf57, NT5C1B, CDH17, ECM1, C5orf15, ITGB3, CTSF, NPAS4, COL22A1, TGM1, APOL1, CIB3, CSF1R, TMEM156, TRIM58, CBLN1, C1orf52,
PARP10, ADCK2, SLC33A1, ACVR1, PML, SUMO2, TEAD3, ARFGEF2, PCSK5, NACAD, IGFBP3, RCE1, SH3KBP1, C17orf58, MRPS25, INHA, CDR2, GPR12, MEOX2, IZUMO2, SLC15A1, CEP112, GCAT, MYL7, FBLN2,
MYO5A, CFAP36, ZFYVE27, SNURF, ZNF713, PRSS12, ATP1A4, SLC4A5, ERGIC3, MKRN1, CGAS, DIS3L, UTF1, GTF2E2, RHBDD3, CAPN3, EBF4, NOXA1, THEM6, SLC41A1, GCN1, MAST3, SGCD, ARFIP1, TSNAX

Decreased expression (112):
NPIPA6, TRIM73, PMP22, TMED6, ADAMTS18, PNOC, TRIL, TRIM72, ALDH1A1, C11orf87, OTOA, TRPV2, TNS4, DDC, AADACL3, LGSN, SAMD15, IL16, MYOT, C1QL3, ASB9, LURAP1L, SOX7, COLEC10, SH2D6,
TMEM100, SOX30, ATAD2, CTSZ, KCTD19, CPO, FAM240C, CHN2, COL6A5, CCNA1, EPCIP, UTRN, PSME1, CLCN3, CHCHD4, RNF181, SCARB1, LRATD1, IPCEF1, MANSC1, VAMP7, NPIPA5, PGGT1B, ADIPOR2, PACRG,
ZMAT5, FLVCR2, EGFL8, ENC1, CER1, MSR1, ZCCHC18, LCTL, SLC25A44, NEBL, SV2B, SGMS2, H4C2, FAM133A, RNF222, CCDC196, LOC124904542, TMCO4, ORC2, CCDC192, MPZL2, SNAPC2, TRPV1, MINDY1, MAL2,
DLG2, DMAC1, DDHD1, HAPLN1, PRKX, SCP2, SNX31, REC114, CPLX4, AKAP3, DNAJB9, ZNF765, CAD, L1TD1, RASGRP1, RMND1, DZIP1L, GRPEL1, RBMX, TLE1, EMB, PARP9, DENND3, TNPO1, TRIML2,
PDE6B, C14orf93, CDCA5, GGCX, PPP2CB, ZC4H2, ZNF81, CNDP2, ASPN, SLC16A9, OSBPL7, OCA2

Set: JADE1
